Organism: Homo sapiens
Source: Enrichr library LINCS L1000 Chem Pert
Set type: genes differentially expressed after treatment with a drug or compound
Resource: https://clue.io/

Up-regulated or higher (221):
CCN2, CSRP2, CYBRD1, IGFBP3, PFN2, DCTD, ADD3, ACP5, DAZAP2, AQP1, EPHX1, RBP1, UCHL1, TPM2, TMBIM6, AP3S1, RAB31, MAGEA3, GSN, BSG, ESR1, SCNN1A, SSR3, GPX3, TSPAN7,
GPR183, XIST, IGHM, ATP6V0B, RBKS, SLC39A6, LBH, AP2B1, CXCL10, TCF4, GPX1, DSE, AKR1C3, AXL, OXCT1, FGG, CXCL9, CD59, HSDL2, RRAGD, RARRES2, HBE1, EGR1, MXI1, ME2,
EGFL6, MDFIC, ATF3, SHANK2, NR4A3, NR4A2, PSENEN, NPL, UCP2, COL18A1, MYL9, BBOF1, FZD6, SPARC, FGA, TUSC3, TIMP3, H1-2, SERPINA1, MPP1, AKR1C2, ACADM, EIF5A, DIRAS3, RNF130,
HLA-DQA1, REEP5, CILP, LRRC17, ATP6V1D, VTCN1, ARL3, BHLHE40, BSCL2, UQCRQ, CCL8, SFRP4, LTB, FIS1, AOC3, SERPINF1, ERAP1, IQCK, CD48, FBN1, THY1, TMEM47, CTSS, TMT1A, GSTM3,
IGF1, PLD3, MXRA7, RGS5, BANK1, AREG, LAMP1, CYBA, LYN, SH3BGRL, ASPN, CLU, LAMP3, ORM1, GRB14, RBBP8, ENOSF1, SELENOP, TPP1, NUCB1, IGFBP7, ATP6V1A, PHKA1, ACKR3, CSF2RB,
MCUR1, TPGS2, ALDH5A1, ITM2A, PSPH, ANXA4, PCOLCE2, LAGE3, DUSP1, RRAD, CHMP1B, AKR1C1, FMO2, DDOST, TSPAN13, NTS, AMFR, ISG15, SNX10, DNPH1, DST, TNFAIP3, TRBC1, FECH, HEXA,
FOLR1, SLC6A8, VAV3, CYFIP2, SERPINA5, IFI27, PHYH, EGR3, MN1, TFPI2, RHOQ, ADH1B, MAOA, MAGEA6, MLF1, FOSB, SCGB1A1, CES1, ALDH2, IDO1, METRN, TGFB1, EIF2S3, TMEM14B, PDK4,
PROS1, CADM1, EPAS1, IGF1R, ALDH1A1, CFI, IFI6, PRKAR2B, AQP9, GNG10, CAV2, SERPINA6, MME, E2F2, ATP1B3, IFITM1, TFPI, OPTN, PRAME, SIK1, GSTA1, CYP4B1, PLVAP, PHKB, CXCL13,
GNG11, SERPINA3, RGCC, SERPINE1, GANAB, FOS, MAP3K8, CCN1, ASAH1, CDH1, AIF1, CAV1, COL6A1, NR4A1, BEX1, EPCAM, HMGN5, ADA2, MT1E, PECAM1, PLS3

Down-regulated or lower (148):
- CBR3 (carbonyl reductase 3)
- KRT6B (keratin 6B)
- ZNF185 (zinc finger protein 185 with LIM domain)
- EED (embryonic ectoderm development)
- USP1 (ubiquitin specific peptidase 1)
- SLCO4A1 (solute carrier organic anion transporter family member 4A1)
- DUSP7 (dual specificity phosphatase 7)
- ACBD3 (acyl-CoA binding domain containing 3)
- H2AX (H2A.X variant histone)
- DKK1 (dickkopf Wnt signaling pathway inhibitor 1)
- TXLNA (taxilin alpha)
- GRWD1 (glutamate rich WD repeat containing 1)
- ARF6 (ARF GTPase 6)
- MAT2A (methionine adenosyltransferase 2A)
- CCNG2 (cyclin G2)
- HSPA8 (heat shock protein family A (Hsp70) member 8)
- CSTF1 (cleavage stimulation factor subunit 1)
- ENC1 (ectodermal-neural cortex 1)
- CDC25A (cell division cycle 25A)
- SLC5A6 (solute carrier family 5 member 6)
- CDC25B (cell division cycle 25B)
- SCEL (sciellin)
- PTRH2 (peptidyl-tRNA hydrolase 2)
- LYPD3 (LY6/PLAUR domain containing 3)
- EIF1 (eukaryotic translation initiation factor 1)
- NOL11 (nucleolar protein 11)
- PDS5A (PDS5 cohesin associated factor A)
- CCNB2 (cyclin B2)
- HMGCS1 (3-hydroxy-3-methylglutaryl-CoA synthase 1)
- EMP2 (epithelial membrane protein 2)
- SLC5A3 (solute carrier family 5 member 3)
- CREB1 (cAMP responsive element binding protein 1)
- SMAD3 (SMAD family member 3)
- CEACAM5 (CEA cell adhesion molecule 5)
- SOX9 (SRY-box transcription factor 9)
- NUP85 (nucleoporin 85)
- NGDN (neuroguidin)
- TUBB4B (tubulin beta 4B class IVb)
- AUTS2 (activator of transcription and developmental regulator AUTS2)
- HNRNPD (heterogeneous nuclear ribonucleoprotein D)
- CX3CR1 (C-X3-C motif chemokine receptor 1)
- WEE1 (WEE1 G2 checkpoint kinase)
- PIGC (phosphatidylinositol glycan anchor biosynthesis class C)
- HNRNPL (heterogeneous nuclear ribonucleoprotein L)
- KEAP1 (kelch like ECH associated protein 1)
- PCNA (proliferating cell nuclear antigen)
- SUV39H1 (SUV39H1 histone lysine methyltransferase)
- CENPA (centromere protein A)
- S100A7 (S100 calcium binding protein A7)
- RIN2 (Ras and Rab interactor 2)
- CDK7 (cyclin dependent kinase 7)
- NUFIP1 (nuclear FMR1 interacting protein 1)
- PRP4K (pre-mRNA processing factor kinase PRP4K)
- TCN1 (transcobalamin 1)
- UMPS (uridine monophosphate synthetase)
- AMD1 (adenosylmethionine decarboxylase 1)
- SPRR1B (small proline rich protein 1B)
- SFN (stratifin)
- WDR6 (WD repeat domain 6)
- MTERF3 (mitochondrial transcription termination factor 3)
- PSMC6 (proteasome 26S subunit, ATPase 6)
- HSPA2 (heat shock protein family A (Hsp70) member 2)
- SERPINB5 (serpin family B member 5)
- FMO5 (flavin containing dimethylaniline monoxygenase 5)
- BLCAP (BLCAP apoptosis inducing factor)
- PSMD11 (proteasome 26S subunit, non-ATPase 11)
- KIF18B (kinesin family member 18B)
- ZBED5 (zinc finger BED-type containing 5)
- ADO (2-aminoethanethiol dioxygenase)
- CCNA2 (cyclin A2)
- PNP (purine nucleoside phosphorylase)
- PI3 (peptidase inhibitor 3)
- UBE2C (ubiquitin conjugating enzyme E2 C)
- NOP56 (NOP56 ribonucleoprotein)
- AURKB (aurora kinase B)
- TFAP2C (transcription factor AP-2 gamma)
- SRSF2 (serine and arginine rich splicing factor 2)
- AHNAK2 (AHNAK nucleoprotein 2)
- IMP3 (IMP U3 small nucleolar ribonucleoprotein 3)
- TMPO (thymopoietin)
- TNFRSF11B (TNF receptor superfamily member 11b)
- KRT15 (keratin 15)
- AXIN1 (axin 1)
- TPBG (trophoblast glycoprotein)
- NXT1 (nuclear transport factor 2 like export factor 1)
- TAF5 (TATA-box binding protein associated factor 5)
- MED6 (mediator complex subunit 6)
- CANT1 (calcium activated nucleotidase 1)
- CDCA4 (cell division cycle associated 4)
- THUMPD1 (THUMP domain 1 NAT10 acetyltransferase adaptor)
- CDK1 (cyclin dependent kinase 1)
- CASP7 (caspase 7)
- ADRB2 (adrenoceptor beta 2)
- S100A9 (S100 calcium binding protein A9)
- TMEM11 (transmembrane protein 11)
- TOB2 (transducer of ERBB2, 2)
- CTBP2 (C-terminal binding protein 2)
- DNAJA1 (DnaJ heat shock protein family (Hsp40) member A1)
- S100A10 (S100 calcium binding protein A10)
- KRT14 (keratin 14)
- RGS2 (regulator of G protein signaling 2)
- TOMM70 (translocase of outer mitochondrial membrane 70)
- SAP30BP (SAP30 binding protein)
- AURKA (aurora kinase A)
- JMJD6 (jumonji domain containing 6, arginine demethylase and lysine hydroxylase)
- PLK1 (polo like kinase 1)
- AHNAK (AHNAK nucleoprotein)
- ATP1B1 (ATPase Na+/K+ transporting subunit beta 1)
- HSPH1 (heat shock protein family H (Hsp110) member 1)
- RRS1 (regulator of ribosome synthesis 1)
- FEN1 (flap structure-specific endonuclease 1)
- MAPK6 (mitogen-activated protein kinase 6)
- ZHX2 (zinc fingers and homeoboxes 2)
- BLMH (bleomycin hydrolase)
- KANK1 (KN motif and ankyrin repeat domains 1)
- NFYA (nuclear transcription factor Y subunit alpha)
- WSB1 (WD repeat and SOCS box containing 1)
- GAREM1 (GRB2 associated regulator of MAPK1 subtype 1)
- USP22 (ubiquitin specific peptidase 22)
- ABCF3 (ATP binding cassette subfamily F member 3)
- NOP16 (NOP16 nucleolar protein)
- RASA1 (RAS p21 protein activator 1)
- GINS1 (GINS complex subunit 1)
- NUP62 (nucleoporin 62)
- ASS1 (argininosuccinate synthase 1)
- RIOX1 (ribosomal oxygenase 1)
- PLIN2 (perilipin 2)
- ITPKB (inositol-trisphosphate 3-kinase B)
- SRSF7 (serine and arginine rich splicing factor 7)
- RBM14 (RNA binding motif protein 14)
- UTP3 (UTP3 small subunit processome component)
- SPRR1A (small proline rich protein 1A)
- DNAJB1 (DnaJ heat shock protein family (Hsp40) member B1)
- ZNF266 (zinc finger protein 266)
- KCNN4 (potassium calcium-activated channel subfamily N member 4)
- SPINK5 (serine peptidase inhibitor Kazal type 5)
- TOB1 (transducer of ERBB2, 1)
- TIMM9 (translocase of inner mitochondrial membrane 9)
- AQP3 (aquaporin 3 (Gill blood group))
- HNRNPA1 (heterogeneous nuclear ribonucleoprotein A1)
- CRABP2 (cellular retinoic acid binding protein 2)
- CDC6 (cell division cycle 6)
- TUBB2A (tubulin beta 2A class IIa)
- MRPS2 (mitochondrial ribosomal protein S2)
- HNRNPDL (heterogeneous nuclear ribonucleoprotein D like)
- GALNT6 (polypeptide N-acetylgalactosaminyltransferase 6)
- NELL2 (neural EGFL like 2)
- CDC42EP4 (CDC42 effector protein 4)

Gene list: LJP006 PC3 24H-CGP-60474-0.37
